Gene list: BRD-K74988798
Species: Homo sapiens
Database: Harmonizome dataset LINCS L1000 CMAP Chemical Perturbation Consensus Signatures
Set type: small molecule perturbation
Association: gene-small molecule associations by differential expression of gene following small molecule perturbation
Measurement: gene expression by L1000 assay

Increased expression (233):
SGPL1, SEC24C, ENTPD4, APOLD1, PSME3IP1, GAS7, MOCS1, GJA4, TCN1, FZD1, BIN3, DCP1A, AMPH, AKAP8, RGL1, ITIH5, BEX1, UNC45A, PHLPP1, KBTBD2, KIF5A, MSANTD2, LAMA2, LSM5, NUP93,
ZHX2, CNNM2, CHD9, RABEP2, CRYBG3, RNF122, RPL37, DSC2, PIK3C2B, SEC31B, FBLN2, SETD6, DNPEP, FTO, POU2F1, GSTK1, KCNK1, LRCH1, CHD7, SLC38A7, SALL2, INTS9, ZNF423, CH25H, FZD5,
SUPT7L, SLAMF8, ARAP2, PDE1A, RPRD2, NOP53, BAZ2B, NRIP1, RPS27A, ADGRL3, ACKR3, LEPROTL1, FBXO21, C6orf47, GSTCD, FAM174B, TGFB3, CDS2, SLC12A7, MAGI1, C1S, GAREM1, PCBD1, RPS27L, JADE1,
RTN1, ARHGAP15, COX7C, JMJD1C, MINDY1, MTUS1, SERPINA1, MAU2, CSTF2T, SIK2, ADCY1, PER2, ATP9A, SLC19A3, CXCL14, RNF39, ELMO1, FMO4, EPB41L3, IL22, HDAC4, ASAH1, RNF19B, HTR3A, IGF1,
ASXL2, VSIG10, PTPN2, VPS13C, QKI, PPP2R2B, SOX4, MAP2K5, TRIM66, NUDT4, SLC24A1, STAT5A, TPK1, POLA1, RAB6B, CCL13, SLC35D2, RPL35A, CERS6, SHLD2, RPL6, BRAF, NOP14, NPAT, PEX12,
ZNF14, ZBTB43, AFG3L2, PDCL, SIAH1, ATP9B, SOBP, STRADA, WDFY3, RPL15, TMEM176B, LETMD1, GPM6B, PTCH1, PELI2, SLC39A8, FBXW4P1, CX3CL1, GALNT6, TRIM8, TAF1D, EBLN2, DCUN1D1, ADCK2, RETREG2,
POP5, MTMR9, ARFGEF2, APOL2, OCA2, RIN2, KLHL28, PTPN6, LSM6, P2RY6, PTBP2, TMEM140, SFRP4, DNAJC24, NDST2, PMCH, R3HDM2, CCKAR, RBM19, TMEM260, SLA, SP2, ASPN, RRAGC, ZBTB44,
NACA4P, SNCAIP, PPFIBP2, KHDRBS3, TMPRSS11E, SASH1, DEFB4A, SPRY2, TIAM2, TTC31, CCSER2, LRCH3, ATXN2, ZNF839, CLBA1, AIM2, KCNMB4, SEC24A, TSC22D2, NDE1, HMBOX1, PDGFRL, CDKN1B, DPY19L1, SYNRG,
MMP2, ZNF212, ETV1, NHLH1, CLN8, SERPINB4, CILP, GARRE1, CD209, PAEP, LYPD1, CTSK, ADGRG2, ZNF236, ZNF770, CCDC92, AFF2, OLFML2B, CELF2, WNT2, PLGRKT, ARHGEF40, CHMP6, TLE1, TNFRSF10B,
FRAT1, ARHGEF5, VPS9D1, DOLK, BATF, HACL2, RALGPS1, LIMS3

Decreased expression (296):
PROP1 PPP1R2C HDAC2 GHRH UCP1 KDM5B LLGL1 SMG7-AS1 TRIM46 NIPAL3 P3H2 GFI1B RAB30 SLC14A1 CTAGE11P PKD1 ADISSP RAC2 IL23A B4GALT1 GTF2A1 EHBP1L1 OTUD7B FOXE3 PLA2G5
PRAMEF11 CAV1 CACNA1C AKT2 WNT5B ITGB6 PPAT SAC3D1 RNF114 AMBN OSM AVPR2 TBX5 ASIC3 SEC14L4 MIR600HG HTR6 DLK2 MTSS2 TCP10L3 LRIT1 TCF21 HIRA PTPRJ H1-2
TPTE ERN1 SNRPD3 TGFB2 EXTL1 CADM4 CCR3 TP53AIP1 MYH15 AFF4 YKT6 CAPZB KCNMA1 RS1 PACC1 MAGEC3 TAB1 RABEP1 EHF CDON RRAGA ANGPT1 MYH4 KDELR2 DNM2
TMEM158 PORCN CD2AP IGFBP3 GUK1 PADI4 MT3 CXCR5 NDST4 GLRA3 CD300C TFAP2B KCNH1 COTL1 HS3ST3B1 PRELID3B VASP LNPEP RAD23B KCNK2 ISG20L2 RUNX2 TEF OR7C1 SEC13
NTN3 GLOD4 COL19A1 CNNM1 TECTA MTA2 ARHGEF28 KCNH2 RGS10 TMOD3 PLEKHA2 SERTAD2 NAXD APBB1IP SLC7A5 DLG2 SIM2 MCHR1 HCRTR1 SH2D3A AZGP1P1 SLC20A2 ANKRD27 BARX1 POLB
PAPOLB GNRH2 KCNQ4 EPB41 JPH2 ACTN1 POLR2L CPNE7 TSSK1B SLC25A22 CAMK1G PLPPR2 RGS14 BET1L DESI1 PRCC CBR1 GYPA PARVA ACTN3 ENTPD5 NKX2-5 TRIM3 PAQR5 ADRA1B
LINC00939 TP73 BTF3P11 GUCY2D KCNE1 APOBEC2 UXS1 YME1L1 NFIX FBXO24 RAB5C SLC1A5 ATP4B HTR7P1 RSPH6A ATP2C1 HRH4 CABP2 DLX4 HBS1L TPD52L1 PEA15 HIPK3 TPM4 WNT3
KCNV2 COL4A2 CA7 MGAT5 PPP1R3C CSN3 EIF5A GALNT3 EMILIN1 SLC8A1 ARNT2 RYK CCT8 TSPAN2 GPC5 PIEZO1 NTN1 HNRNPA3P1 ILK P2RX2 DGKZ POLE FGF5 PAX9 ZNF471
LIMS2 PTK7 TLN1 HSPB3 OAZ3 TOMM40 RPUSD2 AP4E1 ELOA2 MALT1 DCTD AKAP17A DRAP1 HNRNPUL2 FST TARDBP ALPG OBSCN CCT2 RGSL1 TAF7L CA5BP1 TOP3B EPB41L4A POU6F2
NAA50 SSBP3 GRK2 GALNT14 SGCA SELENOW HAS2 CACNG1 LRRC37A4P EPHA5 AP2S1 SOCS2 CSF3R PIP5K1A PITX1 PSG5 TUBGCP2 GIP COX6A2 ADIPOR1 GCM2 AMELY ONECUT2 CD7 GIPR
S100A3 MUSK HMGN1 CAPN1 UBE2S BMPR1B CCDC85B GPR68 EHMT1 NBPF10 PDE7B CAPRIN1 FCN2 IL17A PDLIM7 GGTLC2 KREMEN2 TNP2 NECAP2 CLDN7 NUP160 RAB9BP1 POLR1C EXT1 CARS1
OR10H2 PSG3 ADRB1 TBX4 FOXN1 CSN1S1 ATP2A1 SH3GLB2 ARL4C MARS1 DHX32 CNKSR1 MAGEB2 USP34 HCN4 CRYBA2 CCAR2 TACR3 POU2F3 TOPORS PTBP3
